LJP006 BT20 24H-BMS-387032-0.37
Homo sapiens, Enrichr library LINCS L1000 Chem Pert

Set type: genes differentially expressed after treatment with a drug or compound
Resource: https://clue.io/

Up-regulated or higher (119):
EREG, SFN, RBP4, H1-2, PAM, HMGN5, PER2, RORA, THY1, TNNT1, PRDX2, CST3, F8, MXRA7, ELL2, CPE, FKBP1A, BCL2A1, HP, NPIPB3, CD74, C5AR1, PRR7, SDC2, MARCHF6,
RAMP1, PALLD, SH3BGR, ENO2, ASPN, KLF10, DEFA4, FOLR1, VCAN, TSEN2, AP3S1, CETN2, SPON1, ANKRD10, ALB, COL11A1, PRKAR2B, TNFAIP3, SIRT3, SERPINF1, CHI3L1, CLDN10, SERPINA1, TICAM1, SST,
THBS1, FABP5, SERTAD2, TTC3, FAM162A, S100A12, CHL1, GPNMB, LINC00342, FOXJ3, ACKR3, AKAP8, GLIPR1, LYZ, IL6ST, COL1A1, SCG5, SELENOP, COQ10B, CCND2, CTBS, CLC, IGFBP2, ABAT, HACD3,
VEGFA, PRKCB, WT1, ITGAV, BCL6, CCL20, ECM1, MT1E, SERPINB2, RIOK3, ENC1, TSPAN7, ESR1, CXCL8, HMOX1, LOC339290, NAP1L2, PTPRD, RNMT, IDS, LYN, STEAP1, DNTTIP2, AQP9, SCGB2A1,
PTX3, SOD2, PPBP, CSTA, ARPP19, CALB1, CALD1, ATP2B1, TRA2A, AGT, FAM8A1, MAFB, TIMP3, BTG3, THBS4, MAP2, BMP2, RARRES2, FASTKD5

Down-regulated or lower (126):
ADAM10, ADGRG2, ADGRG6, AGTR1, AKR1B10, ALCAM, AMIGO2, APOD, AQP3, ASPM, ATMIN, AURKA, BASP1, CBR3, CCNA2, CCNB2, CCNF, CD24, CD44, CDC20, CDC25B, CDCA8, CDK19, CENPA, CENPE,
CKS2, CLTA, COA3, DDIT4, DKK1, DLGAP5, DNAJB1, EFEMP1, EGFR, ELF5, ERBB2, FA2H, FCGBP, FGFR2, FZD2, GABRP, GNE, GPX2, HMMR, HOXB7, HOXC6, HPGD, HSD17B2, HSPA1A, HSPA2,
HSPA8, IGF1R, IGFBP4, IGFBP6, IGHM, IGKC, IGKV1-5, IGKV4-1, JADE2, JCHAIN, KAZN, KCNN4, KIF20A, KIF2C, KRT15, KRT17, KRT5, LASP1, LXN, MAL, MAP7, MB, MELK, MICALL1, MMP7,
MRPL12, MTUS1, MYBPC1, NAV2, NDC80, NEDD9, NEK2, NMI, NNMT, NOSIP, NPY1R, NUSAP1, PLK1, POP4, PQBP1, PRC1, PRKCD, PSMB7, PSMB8, PSMG1, PTTG1, PUF60, RARRES1, RPP25, S100A6,
S100A7, SEPHS1, SET, SLC16A3, SLC38A2, SLPI, SMC4, SQSTM1, STOML2, SWAP70, TAGLN2, TCF7L1, TIMM9, TLE4, TOP2A, TOX3, TPM1, TRAPPC3, TRIM29, TSPAN8, TTK, TUBB4B, UBE2S, UXT, XBP1,
ZIC1
